Organism: Homo sapiens
Source: Harmonizome dataset Carcinogenome Chemical Perturbation Carcinogenicity Signatures
Set type: small molecule perturbation
Association: gene-small molecule perturbation associations by differential expression of gene following small molecule perturbation
Measurement: gene expression by L1000 assay

Increased expression (1000):
HMOX1, CXCL2, NUCB2, DDX10, RAP1GAP, GFPT1, GLRX, MTHFD2, WFS1, CARS1, AARS1, SQSTM1, DNAJB9, ATF4, LOC128125814, WIPI1, UGDH, CCNA1, PYCR1, CXCL3, UBQLN2, EDEM1, GARS1, FOXO4, IFT20,
HERPUD1, NGRN, ITFG1, HYOU1, EIF2AK3, ARHGEF2, GOLT1B, CHAC1, SLC1A4, MAPKAPK5, SLC17A5, GTPBP2, LIN37, PCK2, PDXDC1, SARS1, CIRSR, ATF3, FAM114A1, INHBE, MTFR1, GID4, PHF1, TRIB3, LARP6,
SLC2A10, FICD, VSIG2, ARID5B, CEBPG, CDK19, ASNS, H2BC21, TMEM39A, MAP1LC3B, PAF1, RPN1, STX4, PHGDH, NHLH1, KCTD5, CALU, SLC7A11, NUPR1, TTC17, DYRK3, ICAM5, OSBP, EGF, WDR19,
NFKBIB, MACO1, SLC3A2, RBP4, CDKL3, TBC1D15, CELA2B, IFT27, GRIN2A, IFRD1, FKBP14, CREB3L1, SHMT2, MAMLD1, ZNF778, SDC2, PIP5K1C, CRELD2, DXO, MMP1, NFKBIE, CCPG1, TXNRD1, TMEM59, TXNDC15,
DCSTAMP, SEC24D, EIF4A2, GAGE8, BSDC1, HSPA13, DNMT3A, ZNF354A, MAP1B, CSGALNACT2, ALAS1, TIMP2, ADAMTS2, MYL9, POLI, GDI1, CPLX3, RETN, CNGA1, ADGRG1, AMH, LOC102724560, COPZ2, MSI1, LPA,
RAB21, ZC3H12A, ACVR1, FGFR4, BICRA, HTR6, CYP4F11, CLDN14, TMEM212, SLC17A2, DGKI, DUSP8, CNMD, NTRK2, GRAMD1C, NFE2L1, BMP4, CAMTA2, TAC3, TRIB1, NXF3, UGT2B15, WDTC1, TRIM8, ZNF345,
ANKRD37, MARS1, GCC1, STX5, OSGIN1, SRSF4, SHOX, MAST2, ZBTB22, RPS6KA6, PPIB, MAFG, CFAP69, ZRSR2, CSPP1, IER3, AGPAT4, PID1, ZFAND3, MPPED1, DLGAP4, MOCS1, NLRP4, ATOSB, RNF103,
SMIM40, SCGB2A2, MANF, CDPF1, ACR, ULK1, ADAM2, KCMF1, ZNF446, CUTA, SPSB1, AGAP2, IQSEC2, ADAM9, ERO1B, MAT1A, WNT11, ZNF385D, UGGT2, COPG1, RELB, KDM5C, PARD6A, SEL1L, TEAD3,
POFUT2, KLK1, BCORL1, CNNM2, RNF187, RASL10A, PMAIP1, DNAJB5, NPPA, UBE2L6, TERF2IP, SERTAD3, ISG20, P4HA1, C2CD2L, MDM2, SLC6A9, AIFM2, SERPINA6, MFGE8, STXBP5L, PIK3CA, TBC1D8B, GARRE1, MAP2K5,
FYN, RORC, ZNF586, C6orf89, IRGQ, ANKRA2, KATNIP, PSAT1, CEBPE, MIMS2, SLC28A3, EIF2B4, GALNT8, STBD1, RAD17, CACNA1C, LYPLA1-TCEA1, WARS1, SAGE1, KCNN3, GPR63, PPIL6, RWDD2A, TNFAIP6, ANGPTL3,
TERT, MMP3, FBLN2, GPRC5D, NT5E, H2BC3, ARMCX3, SLC39A14, LEFTY1, PRR36, ZMIZ1, MZB1, CCT6B, ADGRG3, FUT1, TBL2, ADAM30, IL36R, NDEL1, BANP, KIF21B, ACTL8, PHF21A, HAO1, CLEC5A,
GCNT4, MUC2, GRB10, CRYGB, PLGLB2, SAP25, GRB7, KLC3, CALCOCO1, RDH16, THBS3, SPANXB1, HAO2, LOC127933115, MMP13, RNF122, SULF1, PRAF2, IL33R, CLIP3, BBC3, RASL11B, PPP2R5B, PLPPR4, KCND1,
GOLGB1, ZNF423, CETN1, ITIH1, NR5A1, TES, SEMA5A, GP6, IFNAR1, KLHL24, NXPE4, PDE1B, CBFA2T2, TNP1, PIBF1, DMWD, APOF, CPZ, PRICKLE3, TMEM214, CHPF, B3GNT3, VEGFA, CCDC87, LALBA,
GSDMB, SPSB3, C2CD3, EFHC1, PODNL1, SIK2, JHY, SIL1, GRM5, SOCS2, SH3GLB1, TRPV4, IDUA, UCN, ZC2HC1C, TNFSF11, CCDC71, UFM1, SYT13, TSPYL2, COMP, KIAA1614, KCNJ4, WDR46, PDHA2,
COLEC10, ZNF358, CYP26A1, MNX1, EMC10, TXNL4B, IL11, TTC21B, CTF1, OFD1, SLC30A3, P3H1, PRR14, CORT, CLEC4M, TNFRSF11B, AIRIM, PDGFRB, ARMCX4, ADARB2, CANT1, CLTCL1, OR2C1, NXPH4, CDKN1B,
MAPK8, SPATA2L, IL1RAPL2, SLC39A7, ARFGAP3, MTMR10, PHKG1, TREML2, TBC1D17, NMNAT2, DNAI4, ANKRD11, WRNIP1, PNPLA2, NMRK1, TRPA1, ASPHD1, INSR, RPS6KA2, GNG13, ONECUT1, FLOT1, GAREM1, ZNF580, PRTN3,
ZNF222, LRRK1, GNAT2, SSTR3, DNAJC3, RNASE12, HOXC11, SYNPO2, FAABTP, TESK1, ATG13, TBX6, SLC38A2, STT3A, XIAP, GRIK4, BAMBI, ARID3B, SLC38A1, XPOT, HSF4, KLK14, DNAJB2, TNN, TCP11,
TAF5, SYT5, FRMD1, TMEM184B, ACTMAP, ELF5, ARID3A, SLC22A1, NNMT, ELMO2, F13B, KDM6B, TCIRG1, NECAB2, OXCT2, GCC2, PRLH, SYNE3, SLC35B1, SART1, STC2, ITIH4, SCGB1D2, NGF, GPR45,
ZNF235, GNL1, PWWP3A, UPK1A, LRIG2, OR10H3, ARL4D, DRD1, DVL3, AIPL1, RHOQ, CHD6, OXT, SOX5, MMP27, FOXJ2, GPX2, POU2AF1, RAB8B, ENPP1, FOXH1, CAPN11, GK, CAB39L, B3GALT4,
FSCN2, CYP2C19, GPR176, ZHX3, RCAN1, ADRA2C, RNF39, MAPK12, CCDC92, SUPV3L1, SLC2A4, EMX1, OR10J1, CA6, UGT1A8, PRKACG, LONRF3, ENAH, ANGPTL2, PLA2G7, ADAMTS5, CNPY3-GNMT, KDM6A, PIM2, BIRC3,
CREB3L4, CDK5RAP3, PLA2G6, PPOX, DDX42, OSBPL2, TMEM8B, CEP57, MYO16, SNAPC2, H1-5, DOC2A, ZNF682, UBFD1, HOXA3, CST2, SCN8A, ICAM1, TNFRSF11A, H2BC17, SLC9A3, PGR, RUBCNL, ZCCHC2, OCM2,
SEC62, CCDC40, SRCAP, WHR1, KCNB2, BRAF, UGT2B4, DUSP21, BEST2, THSD4, ZNF440, ALX3, DIO3, GPATCH2L, HDLBP, ZKSCAN3, ELAVL3, TP73, MCHR1, ACAP2, PGPEP1, CBX4, SLC5A2, TM6SF1, MC3R,
SLC1A5, SUCO, SCN4A, B3GALT5, MSH5, MOGS, CREB5, CEACAM4, NEUROG3, PARP6, H2BC15, TRIM15, EMILIN2, CSNK1E, OSER1, CRMP1, AKR1C4, SHCBP1L, ZNF444, ADRB1, HECTD4, CHST4, COL9A1, SGPP2, SLC30A1,
RGPD1, NFKBIL1, COL5A1, INKA2, KRT83, GUCY1A2, GJB4, PLCH2, EIF4EBP1, NPDC1, TNFRSF17, MOSPD1, CDH9, MYRIP, TDRD12, GRIP2, STAG3, CREB3L2, LUZP4, APOD, KCTD13, RHBDF1, DYNC2I1, HTR1B, OR1D2,
ZBTB48, SEC63, TOX3, OR1E1, PRSS16, DRP2, CCL20, MUC3B, ZNRF2, OR2H1, PXDC1, HTR3B, FARP2, KDM7A, NR1D1, DDAH2, PROX1, IL26, LOC114841035, PRSS50, RBPJL, ABL2, RAB11FIP2, GABARAPL1, SOCS4,
RUSC2, PHKG2, H2AC19, GORASP2, FCHO1, AMN, NOSIP, TPO, SNTG2, ZNF225, ACAN, TNFRSF13B, DLEC1, RASAL1, USP47, ABCB6, CHRM2, ZNF688, DNALI1, ZNF362, RNF113A, ACOT13, DCAF1, B3GAT1, CHRM5,
SEMA6B, SLC38A4, CUL7, TULP1, FSD1, OR1G1, PRKCE, BLK, ZXDA, NPHP1, SUPT3H, BBS9, RIPK1, CST1, SOX2, SPATA31A3, TLL2, MAGIX, BDKRB2, FGF20, PPP1R15A, CIAO3, ADAM29, SAMD14, DYNC2H1,
SEMA6A, ALG11, CLDN17, CEP164, LMBR1L, FEZF2, EPX, COL1A1, FAAP24, SH3BP5, TSHR, DAB2, AP1G1, KCNJ10, NR1I3, KCNJ9, NIT1, YIPF3, CD101, CEP41, UPK3A, CYB5R5, SHC3, CTIF, NXF2B,
MMP19, PRKRIP1, SYT1, GREM1, FZD1, DNAI1, PON1, LRRC3, SIPA1L3, SEC24A, LRIT1, USP3, CATSPERH, ATG2B, DOCK3, DAGLA, STON1-GTF2A1L, ZNG1A, FSCN3, CRX, AANAT, MOGAT3, WBP1L, AJAP1, PIGL,
ATOH1, IL25, FETUB, IGFBP1, RCN3, GPR21, STK38, NPBWR2, TGFB2, PLEKHF1, HTRA1, CYRIA, ZBTB5, MAGEC3, ZSCAN2, ETV2, TTLL7, PACS1, SPMAP2, INPPL1, ZNF415, PHAF1, ADGB, ICAM3, TRIM45,
PIGR, MMP9, H2AC6, SNAP29, ZNF549, N4BP2L1, ZPBP, ZNF257, NALF2, HS1BP3, SLC34A1, PRKCG, GUCA2A, TFAP2A, NHLH2, DHX16, SEPHS2, INPP5J, EPHB1, HGD, P4HA2, VAC14, PTPN4, WDR62, TDP2,
MAFF, ARPIN-AP3S2, H2BC6, GHR, TSKS, CBX7, HTR2A, GTPBP1, ADAMTS8, SIGLEC6, GUCY2F, SLC7A4, BRSK2, KDM4D, DAPP1, ZNF514, RNF13, IGFBP5, FABP3, PRDM14, FKBP6, SLC24A4, LARGE1, SAPCD1, SPANXA1,
OPN1MW3, ZNF75D, TMEM140, PRAMEF13, GPR19, ARHGEF7, RUNX1, MANBA, HSD17B6, ZNF322, UBXN1, MIER2, TRIP11, IQCB1, TAS2R3, CAPN9, PGM3, TREH, OLFM4, GK2, ARHGAP28, PNLIPRP1, C5AR2, SEMA7A, OS9,
GGA1, RFX3, LUC7L, CCDC28A, CA7, MXI1, MMAB, HINFP, SOD3, TDO2, FBXL7, TAAR5, NGB, KRTAP2-3, TEK, DLX5, NKAIN1, ZNF419, ZNF254, ABCC1, THPO, SBDS, GABRA4, UST, CES3,
CD40, DDX25, RAI14, NEUROG2, KDM4C, CDK2AP2, ARCN1, PLEKHO2, BCL7A, ZFPM2, GIPR, SLC33A1, PLA2G2F, DMRT1, GRIN2C, TRAPPC6A, TRIM23, DMPK, ARHGAP33, IDO1, AFM, MMP25, TMEM143, ITGA1, JPH3,
KEAP1, PCDHGA11, NPFFR1, TRPC7, CRYBB3, ANKRD44, SEMA6C, SHC1, NXPH3, PPM1E, GABRA3, CEBPD, UBQLN3, RTN3, EXOC6B, ADAM21, POU6F2, GADD45A, TULP2, CDC34, SYNGR4, TUT1, VENTX, OTOR, CMKLR2,
MORC2, SPATA17, FOXC2, GEMIN8, LHFPL2, ZNF154, COL14A1, TSNAXIP1, EPAS1, DNAJC12, PRDM9, TEX14, ZNF768, GNA15, MEF2B, TUFT1, UPK2, AFAP1, TPSD1, MEF2D, HOXB8, DIP2A, LIN7A, POU4F3, LOXL2,
TGDS, GRIA3, GML, PF4V1, RAPGEF3, SYP, KIF24, PLXNA3, HSPA5, TM9SF3, MLLT1, REM1, CD2BP2, CCDC186, SSTR2, TNFAIP8L2-SCNM1, JCHAIN, SLC30A4, THEMIS2, WDR13, EFNB3, CYBB, TDRKH, EEF1AKMT3, DNAH17,
POU2F3, H1-3, CACFD1, CABP1, YPEL5, PPP1R13B, GFM1, MS4A12, PCDHA10, ATXN2L, MED8, SNX13, KISS1, HEXB, ATG12, CLBA1, PAMR1, MYLK, CLDN16, TEX11, DNAJC28, OR1A1, CRYGA, HAUS2, DIPK1A,
ARID5A, PTGER1, C8B, FCGBP, H1-0, ESR2, H1-2, CCL2, WNT6, TBCEL, ADH6, FSTL4, PPARD, CCL22, EFL1, BHLHE41, ANKH, H2AC11, RRBP1, SDK2, SEMG1, PDE8B, ADH1A, BRME1, DPF1

Decreased expression (1000):
C1QBP, FABP5, STMN1, UQCR10, MRPL12, MSMO1, MCM3, PCNA, POLE2, DCK, OXA1L, HDAC2, ADRB2, GTF2A2, ANXA2, OAT, PSMG1, SDHB, HMGCS1, PAFAH1B3, SNRNP25, MCM6, AKT1, PCBD1, HOXA5,
LDHD, CRYZ, NLRP2B, TRIP13, PYGL, MRPS7, COQ3, FASTKD3, TEX10, GINS2, PUF60, DNM1L, SRSF2, MRPS2, OXCT1, MYC, MRPS16, TMEM50A, CDC20, TUBB6, NELFCD, SH3D19, UBE3C, MCM5, IGFBP7,
POLR3K, SNRPE, ZDHHC6, TMEM109, HSPE1, TSPAN6, FGFBP1, ZNF274, NDUFA8, SESN1, TMX1, MEMO1, PFAS, NSDHL, MCM7, UBP1, DSG2, CD81, PMPCA, GYS1, NEDD8, UNG, ELOVL6, CD320, PARP1,
FXN, CCNA2, TARBP1, UBR7, MRPL19, SLC25A46, CAB39, NME4, NUP85, DNAJC15, FEN1, MRPL16, SRSF3, NUSAP1, HSPB1, VRK1, ITGAE, RGS2, RFC2, ABCE1, MDH1, LCMT2, PRMT5, DNAJC9, SLIRP,
NCOA4, TUBB4B, POLR2L, NAT10, POLR2K, EBNA1BP2, GRSF1, TXNDC9, ECD, TIMM23, TIMM9, ASF1B, RFC3, SLC2A6, GTPBP8, MRPL3, ENOPH1, MGST2, PDSS1, CSE1L, HARS1, SUV39H1, MCM4, NPLOC4, TCTA,
RPA3, EZH2, CENPU, IFITM3, DTL, TSEN2, POLR1A, NDUFB3, CPNE3, AMDHD2, CDCA4, COQ2, MRPS35, SYPL1, SEMA4D, UBA3, TSPYL1, MTHFD1, MYCBP, TRMT5, DECR1, IDI1, SLC25A11, GTF2H5, PSMA3,
SUPT16H, STK25, FN3KRP, DERA, THOC7, POP5, YARS2, WDR77, MCM9, PUS1, PPP2R3C, MVP, ELAVL1, FKBP3, RUVBL1, KIF20A, LAGE3, TMEM14A, RAN, IARS2, MCM10, VDAC1, PLS1, KDM5D, PAXIP1,
DLGAP5, UBE2N, ARPC1A, CDK4, PEX3, CDCA3, ZBTB24, G3BP1, SRSF7, SNRPD2, ZNF207, POLA1, HOXA7, ANXA7, HNRNPK, PFN1, AP5M1, NAP1L4, BCS1L, NDUFB6, BICD2, PIK3R4, HEATR3, IFRD2, S100A2,
BZW2, SNRPB, DUS1L, UCHL5, CCNC, POLE3, SIGMAR1, APEX1, SETMAR, COX16, PGAM4, WDR12, NUP133, TOMM6, LSM3, LRRC40, MRPL17, NIPSNAP1, HSD17B10, SSBP1, NOL8, PRPF4, RBM14-RBM4, CCDC86, LMNB1,
C2CD5, PSME3, IL18, ZNF185, FASTKD5, DCTD, BRIX1, PSMA4, IMPA2, HNRNPF, MAD2L1, DHCR7, RSU1, GRPEL1, POLA2, CDK1, GEMIN4, PTCD3, KRT14, STOML2, JPT1, JPT2, RNPS1, XPO1, RMI1,
SKP1, PRELID3B, GCSH, GSTA4, MTRR, SLC39A4, STAT6, ATP5MC3, APPL1, DHFR, SERBP1, DUT, DBR1, RRM1, NUP210, PDHB, LBR, MYD88, GPD1L, S100A4, TEFM, PSMB3, CTSC, PSIP1, RBM23,
ZWILCH, CCT5, EIF4E, NIP7, TBP, HLA-DRB3, SDHAF3, CTPS1, ATP5PF, BAG3, NUP205, HMOX2, UXT, RBMX, UBE2D1, HMGN1, TMEM185B, HSD17B12, HACD2, HNRNPA2B1, CDC6, UBE2E1, RPS4Y1, TGFBR2, WDR43,
MRPL42, OXSM, MCMBP, ERH, NME1, SNRPG, GNG10, POLR2F, CDK6, TRIP6, TUBA1B, ANP32A, LGALS3BP, IDH3A, PCLAF, PPP1CB, ADIPOR2, ANXA3, DHX29, CYCS, AUH, PAICS, SF3B3, PRPS2, MRPS30,
DNMT1, DTYMK, MRTO4, LYRM2, ALDH9A1, GOT2, MAPK13, RPS6KA1, CYREN, ATP5MF, SPPL2A, SUB1, EAPP, CDC123, XRCC5, TTK, GSTP1, PPP4R1, DNAJB1, TCERG1, IPO4, SLC25A13, PGRMC1, ITGB1BP1, CAPRIN1,
ATP5MJ, USP14, TIPIN, ARFGAP2, NELFB, SNRPF, GET3, RUVBL2, PAIP1, ADISSP, ANP32E, PRC1, RFK, TMEM11, VANGL1, ZWINT, ALDH1A3, ORMDL2, GALNT11, TOP2A, PMF1-BGLAP, SRSF1, NPR2, ALG6, NIT2,
PNPO, MEIS1, MTPAP, CHAF1B, HACD3, SELENOT, CCT7, CDKN3, GTF3C4, TMSB10, TK1, VBP1, HNRNPAB, LRIG1, U2SURP, ACY1, CDC45, ENDOG, PYDC1, RBM12, RPP40, CHEK1, AXIN1, IFITM2, MYBL2,
CLUH, TRA2B, PSMD5, ECHDC1, MSH2, S100A10, HDAC1, ECHS1, MRPL23, SYNCRIP, ADCY7, CLNS1A, TACC3, TIA1, FUS, RPIA, ASAP1, URB2, RIOX1, BOP1, SOX15, NASP, SCAF8, SULT2B1, LDLR,
PA2G4, NCAPG2, SLC25A32, HMGN2, HAT1, PFDN1, SKIC8, FAM216A, NDUFAF1, LY86, PGC, COMMD8, NUP160, EIF2B1, PXMP2, SUMO4, TJP2, MBIP, CCT3, PRMT1, GPS1, PSMD6, KDM1A, MRPL33, NUBPL,
TMOD3, RFC5, QDPR, MRPL46, PDHA1, EIF4G1, ARHGDIB, NNT, PUS7, CHMP6, CAAP1, RPL26L1, MED21, HNRNPR, SUMO2, SUCLG2, CENPX, DENR, UBE2G2, LINC02762, PHB1, PSMD3, LARS2, SNX5, CHEK2,
TTC27, TRMT61B, LAPTM4B, SELL, LRBA, NPM1, GADD45B, NACC2, EHBP1, PON2, B2M, HSDL2, SS18L2, UBAC1, UQCRC2, GCFC2, INSIG1, TFDP1, HNRNPD, ELOC, SPRR1B, STK26, CS, ERCC6L, NDUFA3,
FERMT1, THEM6, NDUFS6, MAT2A, EIF4H, RAD23B, GINS1, ANKRD17, PTBP3, BZW1, AFG3L2, HNRNPM, PRKDC, NAE1, NOC2L, LSM4, ENTR1, CDK2AP1, COA3, HIGD1A, UTP20, PFKP, GTF2E2, SELENOW, CD151,
TATDN2, PNN, PSMB5, CTSV, ASCC3, SRP9, DCPS, TMEM9B, SCGB1D1, FAM20B, CCT6A, HEXIM1, PTPN13, NHP2, TMEM255A, ATP5MC1, HNRNPH2, SSNA1, PAQR4, ATP5F1C, TUBA1C, RNF103-CHMP3, IPO7, CSTF1, PSME1,
PRKCH, SLC25A10, FCER2, DDX3Y, CARMIL1, UCKL1, FAAP100, RUSC1, PTGES3, DNTTIP2, PLAC8, SCARB1, PPA2, MARCHF7, PEX10, EFEMP1, LY6D, RIC8A, NDUFB1, ACAA1, SMAGP, PDLIM2, MPZL1, THTPA, ANAPC1,
TIMM13, CAND1, PSME2, BCLAF1, EIF1AY, XPO6, SMARCD2, NOP56, CENPN, POTEF, SNX10, NPY, CENPA, HADH, SLC2A4RG, ATP6V1G1, HAUS4, TMEM267, EPHB2, LXN, PBK, KRT6A, DNMT3B, MYL12B, DNAJC5,
WWTR1, APEH, PITRM1, MRPS33, TUBGCP4, MAPK1IP1L, LOC128966597, EPM2AIP1, ISCA1, FBXL5, CDC23, SZRD1, TRIM44, NIPSNAP2, NOLC1, NDUFAF3, HMGB2, CPPED1, SOAT2, TP53, CHPT1, CBFB, AGPAT5, TMPO, ACSF2,
PPP1CA, ZC3H4, TIGAR, DHRS11, MRS2, RXYLT1, PTMA, BMAL2, RPP30, NDUFAF4, STUB1, SDHD, NOL11, MAP3K6, HRAS, CLN6, POLR1G, SDHC, RACGAP1, ANAPC15, GMFB, TRIM32, WDR1, RBM3, UBL5,
HERC6, CHRNA5, UPF1, ASF1A, CD99, MPDU1, SNX3, SPRR1A, DAG1, SRSF6, MRPS22, CRTAP, GOLPH3, SERPINE2, MKRN2, OIP5, EDF1, YTHDF3, MED28, BLVRA, CHCHD7, CENPM, GNAS, ITPA, PRPF31,
RFX5, FASTKD2, PTBP1, GCH1, NRIP1, FPGS, BACE2, CYP51A1, RPL35, ATP5PO, SMYD2, DDX28, CCT4, PSMB7, FBXL4, SINHCAF, INPP5A, ABITRAM, UBE2L3, EIF3E, MRPL39, SUCLA2, NUP62, PDCD2, TPX2,
FLNB, UBE2NL, SPTLC1, SNUPN, MRPL15, HTD2, HMGN3, SPDL1, EPHX3, MST1R, RPH3A, MRPL58, UBE2K, TFB2M, SHMT1, OLA1, LCP2, NDUFA1, AK4, IMMT, CD58, ACIN1, CH25H, CTNNAL1, CASC3,
TTC1, CKAP2, PSMD1, NUCKS1, HSPA4L, FBXW2, IMPDH1, ACTR10, PHB2, DMAC2L, DDX1, MRPS27, CSK, RAB7A, TRIM14, HAUS7, CKS2, CRYBG1, NUP54, BAZ1A, IFIT5, PSMD12, SET, MRPL44, PRMT3,
EML4, SF3A1, ADI1, GADD45GIP1, VPS26A, TCP1, NDUFA10, TMEM33, F3, ALDOC, GTF3C2, IRAK1, LYPLA1, RAB11A, PTDSS1, FASTKD1, FANCI, TOP2B, TFAM, MTX2, HNRNPA3, DDX39A, VDAC3, EMID1, PEBP1,
API5, RCOR1, TAX1BP3, GDE1, COMMD9, SEH1L, KANSL2, RAI1, MTERF3, RRP1B, MOCS2, SNRPA1, RALGDS, UMPS, RBBP7, CWC25, AP1B1, P2RY2, TMEM165, LIN7C, GYG1, SMARCC1, IVL, SNX24, TRAPPC3,
TDP1, BSPRY, CBX1, ALDH3A1, POLG2, SYK, SNRPA, NUBP2, NDUFB2, MAP3K1, GALNT2, URM1, CAPZA1, MS4A6A, PCF11, WDR83OS, NETO2, RPS26, PSMD14, TUBB, RBBP4, SERPINB13, TRIM22, AK2, TUFM,
RPL36, PRPF8, TDRD7, FLNA, NRIP3, MLH1, ATP5PB, COX5A, TSPAN3, ELAC2, RHOA, RPS6KA3, DBF4, CALM2, GATD3, TSPYL4, PPT1, DEK, ARL10, PLAGL1, COX7C, HAPSTR1, SLBP, PEPD, BID,
COL4A2, TMCO1, TMPRSS11D, S100A14, CA9, MICU2, CASZ1, NDUFS1, ELOVL1, KRT16, CD302, SLC35F2, PPP2R1A, DOLK, CASP8AP2, HMMR, RPL23, MOB1A, AKAP10, NUP155, APOBEC3A_B, MTG1, PCTP, COQ4, SRSF9,
NHERF1, EVL, TM9SF1, GSTK1, EMC6, GADD45G, NUDT9, CNIH1, KIF20B, ERG28, TOMM22, HMGB1, TMEM204, TLCD3A, RPS21, DHX15, RNPEP, CPVL, NPC2, HDGFL3, RHOB, ATP6V0E1, CTSW, SLIT2, ARL5A,
YTHDF2, RXRA, GATB, ENPP2, NUP37, NAGPA, CLASP2, ZFYVE21, PTPN20, ANOS1, SRRM1, RPL36AL, PAPOLA, STX10, SMARCD3, TRIM6-TRIM34, RTRAF, DHX9, MRPS17, SEPTIN8, TRIM28, GPD2, SQLE, PPM1F, NDUFA7,
GET1, MRPL20, YWHAQ, SRMS, GLO1, CCNB2, IDE, RAB8A, ZMYND11, TCOF1, DYNLL1, RIDA, IER2, CEP55, TUBA1A, ARPC5L, KANSL1, TP53RK, DYNC1LI1, AGMAT, INPP5F, FDFT1, RAB4A, COX10, IPPK,
BBS1, PRPF38B, TRH, ARPP19, TSPAN14, GLOD4, PAGR1, GGH, RBMS1, GALNT12, ACOD1, KPNA3, ALAD, ACADM, PSMD10, RNASEH2A, ORC6, DLAT, ATP5F1B, SIVA1, SLC46A3, TENT5A, MSN, HSD17B11, ACSL3,
NYNRIN, NDUFS3, PDCD6IP, RPRD1A, HSPA14, PLEK2, BIRC5, CSTF2, COMMD10, MAPKAPK3, PRDX1, EMC8, RHOT2, GMPR2, PHF2, PCMT1, BRCC3, CSRP2, DNAJB6, GFUS, LRPPRC, S100A11, EXOSC8, PPP1R8, PRCP

Gene set: CRCGN017_MCF10A.TP53.M_24H:G11
hexachlorophene 33.66 um perturbation at 24 h in MCF10A.TP53.M (Carcinogenome)
